CPC006 A375 24H-abt-751-10.0
Homo sapiens, Enrichr library LINCS L1000 Chem Pert

Set type: genes differentially expressed after treatment with a drug or compound
Resource: https://clue.io/

Up-regulated or higher (87):
ACAA2, ADAMTS8, AKR1A1, ALG8, AOX1, APOE, APOOL, ARMH3, ATP1B1, ATP2A3, ATP2B3, ATRX, BAP1, BRD3OS, BTBD7, BTF3P11, C11orf71, C1orf116, CACNG4, CACNG5, CCDC30, CCDC59, CCND2, CEP104, CHD8,
CHST3, CTBP2, CYLD, CYP51A1, DLGAP2, DOK4, EI24, ELF5, EPS8L1, ERG, FAM174C, FOXC2, FSD1, GAPDH, GMFB, GOLGA1, GPR22, H2BC4, HEMK1, HHLA1, HNF4G, HOMER2, HSPA1L, HSPG2, ICAM1,
IFNGR1, INKA2, ITGA7, ITGB2, KBTBD2, LDAH, LMO4, LMX1B, MARS1, MLEC, MPP3, MTERF3, ODR4, P4HA2, PAX4, PPP1R14B, PRCP, PRPF18, PTK2B, RAD50, SMNDC1, STUM, SZRD1, TAF1A, TAF4,
TAFAZZIN, TCERG1, TGFB2, TIMM9, TMPRSS3, TMT1A, UBE2C, UBQLN2, UGCG, WASHC3, YME1L1, ZNF10

Down-regulated or lower (122):
- ACTB (actin beta)
- ADAMTS2 (ADAM metallopeptidase with thrombospondin type 1 motif 2)
- ADCY2 (adenylate cyclase 2)
- ADH5 (alcohol dehydrogenase 5 (class III), chi polypeptide)
- AKTIP (AKT interacting protein)
- ALOX5AP (arachidonate 5-lipoxygenase activating protein)
- ARHGAP25 (Rho GTPase activating protein 25)
- ARHGAP33 (Rho GTPase activating protein 33)
- ARID1A (AT-rich interaction domain 1A)
- ASAP3 (ArfGAP with SH3 domain, ankyrin repeat and PH domain 3)
- ATP2A3 (ATPase sarcoplasmic/endoplasmic reticulum Ca2+ transporting 3)
- ATP5MG (ATP synthase membrane subunit g)
- ATXN3 (ataxin 3)
- ATXN7L1 (ataxin 7 like 1)
- BBIP1 (BBSome interacting protein 1)
- BNC1 (basonuclin zinc finger protein 1)
- BRIX1 (biogenesis of ribosomes BRX1)
- C4BPA (complement component 4 binding protein alpha)
- CABP1 (calcium binding protein 1)
- CALM1 (calmodulin 1)
- CALM3 (calmodulin 3)
- CANX (calnexin)
- CAPRIN1 (cell cycle associated protein 1)
- CARD10 (caspase recruitment domain family member 10)
- CASR (calcium sensing receptor)
- CD24 (CD24 molecule)
- CD27 (CD27 molecule)
- CD33 (CD33 molecule)
- CD69 (CD69 molecule)
- CDC42SE1 (CDC42 small effector 1)
- CEACAM5 (CEA cell adhesion molecule 5)
- CEP97 (centrosomal protein 97)
- CES3 (carboxylesterase 3)
- CHN2 (chimerin 2)
- CLDN7 (claudin 7)
- CLEC7A (C-type lectin domain containing 7A)
- CLIC4 (CLIC family member 4)
- CLN3 (CLN3 lysosomal/endosomal transmembrane protein, battenin)
- CNTLN (centlein)
- COMMD4 (COMM domain containing 4)
- COMT (catechol-O-methyltransferase)
- COPB2 (coat protein complex I subunit beta 2)
- CPNE6 (copine 6)
- CRY2 (cryptochrome circadian regulator 2)
- CSGALNACT2 (chondroitin sulfate N-acetylgalactosaminyltransferase 2)
- CSNK2A1 (casein kinase 2 alpha 1)
- CSPG4 (chondroitin sulfate proteoglycan 4)
- CYP1A1 (cytochrome P450 family 1 subfamily A member 1)
- DBH (dopamine beta-hydroxylase)
- DCK (deoxycytidine kinase)
- DDX17 (DEAD-box helicase 17)
- DENR (density regulated re-initiation and release factor)
- DLD (dihydrolipoamide dehydrogenase)
- DPYSL4 (dihydropyrimidinase like 4)
- DUSP3 (dual specificity phosphatase 3)
- EBP (EBP cholestenol delta-isomerase)
- EGFR (epidermal growth factor receptor)
- EIF5A (eukaryotic translation initiation factor 5A)
- ELK1 (ETS transcription factor ELK1)
- EPS8 (EGFR pathway substrate 8, signaling adaptor)
- ESRRA (estrogen related receptor alpha)
- FAM53B (family with sequence similarity 53 member B)
- FBXW4P1 (F-box and WD repeat domain containing 4 pseudogene 1)
- FMO2 (flavin containing dimethylaniline monoxygenase 2)
- FN1 (fibronectin 1)
- GALR3 (galanin receptor 3)
- GAPDH (glyceraldehyde-3-phosphate dehydrogenase)
- GCAT (glycine C-acetyltransferase)
- GCG (glucagon)
- GGA2 (golgi associated, gamma adaptin ear containing, ARF binding protein 2)
- GHR (growth hormone receptor)
- GPATCH8 (G-patch domain containing 8)
- GRK3 (G protein-coupled receptor kinase 3)
- HAX1 (HCLS1 associated protein X-1)
- HBB (hemoglobin subunit beta)
- HFE (homeostatic iron regulator)
- HOXB8 (homeobox B8)
- HSPB1 (heat shock protein family B (small) member 1)
- ID4 (inhibitor of DNA binding 4)
- IFRD1 (interferon related developmental regulator 1)
- IL22RA1 (interleukin 22 receptor subunit alpha 1)
- ITGB3 (integrin subunit beta 3)
- KCNAB1 (potassium voltage-gated channel subfamily A regulatory beta subunit 1)
- KCNN2 (potassium calcium-activated channel subfamily N member 2)
- KIFC3 (kinesin family member C3)
- LSR (lipolysis stimulated lipoprotein receptor)
- MAGEB2 (MAGE family member B2)
- MAPKBP1 (mitogen-activated protein kinase binding protein 1)
- MELK (maternal embryonic leucine zipper kinase)
- MYL9 (myosin light chain 9)
- NDUFS3 (NADH:ubiquinone oxidoreductase core subunit S3)
- NPBWR2 (neuropeptides B and W receptor 2)
- NPRL3 (NPR3 like, GATOR1 complex subunit)
- NR2F6 (nuclear receptor subfamily 2 group F member 6)
- NTRK2 (neurotrophic receptor tyrosine kinase 2)
- PEBP1 (phosphatidylethanolamine binding protein 1)
- PMP22 (peripheral myelin protein 22)
- PMPCA (peptidase, mitochondrial processing subunit alpha)
- PNLIPRP2 (pancreatic lipase related protein 2 (gene/pseudogene))
- POU4F2 (POU class 4 homeobox 2)
- POU4F3 (POU class 4 homeobox 3)
- PPIG (peptidylprolyl isomerase G)
- PPP4C (protein phosphatase 4 catalytic subunit)
- PRKCI (protein kinase C iota)
- PSME2 (proteasome activator subunit 2)
- PTPN21 (protein tyrosine phosphatase non-receptor type 21)
- RADX (RPA1 related single stranded DNA binding protein, X-linked)
- RPL23AP7 (ribosomal protein L23a pseudogene 7)
- RRN3 (RNA polymerase I transcription factor RRN3)
- RUVBL1 (RuvB like AAA ATPase 1)
- SATB1 (SATB homeobox 1)
- SHB (SH2 domain containing adaptor protein B)
- ST3GAL6 (ST3 beta-galactoside alpha-2,3-sialyltransferase 6)
- STAMBP (STAM binding protein)
- TBC1D9 (TBC1 domain family member 9)
- TM9SF3 (transmembrane 9 superfamily member 3)
- TMEM267 (transmembrane protein 267)
- TMEM97 (transmembrane protein 97)
- TSPAN3 (tetraspanin 3)
- WASF3 (WASP family member 3)
- ZNF132 (zinc finger protein 132)
- ZSCAN18 (zinc finger and SCAN domain containing 18)
